ADAM10
Homo sapiens, Harmonizome dataset LINCS L1000 CMAP CRISPR Knockout Consensus Signatures

ADAM metallopeptidase domain 10. Members of the ADAM family are cell surface proteins with a unique structure possessing both potential adhesion and protease domains. This gene encodes and ADAM family member that cleaves many proteins including TNF-alpha and E-cadherin. [provided by RefSeq, Jul 2008] (NCBI Entrez Gene Database, 102)

Link: https://ncbi.nlm.nih.gov/gene/102
Set type: gene perturbation
Association: gene-gene associations by differential expression of gene A following perturbation of gene B
Measurement: gene expression by L1000 assay

Increased expression (250):
CA2, SPARCL1, SELENOP, NIBAN1, TPD52, GRB14, RPS4Y1, TSPAN8, PALLD, CCND2, ACTA1, IGFBP2, BCAR3, PCSK6, NTRK2, HSPA4L, RNF167, CRCT1, CXCL14, C1QA, HOPX, NES, TSPAN7, CCL19, CAV1,
MXI1, MYBPC1, CFD, C1QB, TIMP1, MFAP4, C7, EEF1A2, KLHL41, MPO, SLC22A4, REEP1, MSX1, STC2, TMEM176B, TUBB6, SYNM, TNNT1, PLK1, OLFM1, ENPP2, DSG1, TNNC2, ANK2, RASGRP3,
PTGDS, COL4A5, DES, MYL1, A2M, RGCC, CLEC3B, TUBA4A, CHKB, EREG, CPA3, ID2, HAL, SH3BGR, TNNI1, ARG2, SERPINB1, XK, AOC1, ATP1A2, C8orf33, IL13RA2, MYL2, CNTN1, CYP26B1,
MRPL13, TNNC1, SFTPB, ACTN2, RTN2, TARP, TTN, HPRT1, CSRP3, GOLM1, MYOT, MNAT1, CKM, FOXC1, CALML3, DSC2, RHCG, CEP15, CDV3, LGALS3, CDCA3, IRX5, LAMB3, XCL1, SLC26A3,
HSD11B1, DST, NKG7, MYL11, FNBP1, VWF, EFNA1, CAB39, COL3A1, LIMA1, COL21A1, PTP4A3, OSBPL1A, COL17A1, TAGLN2, HSPB8, SLC7A1, DNAJC12, MRPS16, NSD2, TOMM20, SUB1, NFATC3, PLA2G4C, KRT14,
SPRR2B, MYH2, ETS1, CTNNAL1, TPM3, SLURP1, YEATS4, GAS2, LAMP3, CCT2, FGF13, VAMP8, SMPX, CNBP, CWH43, ENPP4, ATP2A2, GUCY2C, IL36RN, HELLS, SELE, SCRG1, LGALS13, EFEMP1, PLEK,
SLC2A4RG, RBM26, PDLIM3, CYTL1, CAV2, CXCL13, RGS5, AREG, CHEK1, ADGRF5, DNAJA3, MCL1, TTC27, MYBL1, TPX2, ACTA2, CLU, MS4A3, TIMM23, DMAC2L, NRIP3, IL36G, ELANE, FOXF1, LSM5,
NR1H3, FTO, GEM, IMPDH2, DEFB4A, SLC7A5, NFIB, CTSC, CRNN, ADO, TBC1D31, ELL2, SMYD2, CPM, MEP1A, CXCL9, RYR1, SMTN, AADAC, TPM2, GTF2F2, OAT, PSTPIP2, ADAMDEC1, RAPGEF2,
AKR1B10, PRTN3, CYP27B1, NHS, NEFH, ATAD2, DMD, FLNC, SQLE, BMP2, EIF4E, SAMSN1, PTHLH, MOCS2, TNS1, ECPAS, PRPS2, EIF1AY, FABP1, CES1, GZMK, PER1, CIT, SHLD2, ADK,
FBXO11, EXT1, KLK11, NELL2, CA3, CPS1, GALNT6, MYOZ2, CXCL12, ZNF804A, DNASE1L3, ANAPC10, IFI27, PRSS8, METTL18, PRSS12, GRINA, RBBP7, DPT, SNX24, C1S, SSR4, PRSS3, AHCYL2, ARL4A

Decreased expression (249):
ADAM10, DHRS2, TRIB2, KRT19, TMEM158, ADGRG6, KRT7, CXADR, BTF3P11, NID2, ALOX5, CD9, RNF128, EMX2, CDH6, INA, VCAN, PLBD1, SPOCK1, ASRGL1, RAB15, ELF3, GLDC, RIPK4, CEMIP,
AEBP1, MAGEA3, COL11A1, SLC27A3, S100A8, GPX2, LCN2, LEF1, CEL, POLR2D, USP3, GREM1, PLOD2, NNMT, MUC4, HOXC6, HK2, MX2, LIPC, TCN1, SCPEP1, LAMP5, LOX, LAMA4, KYNU,
MINDY2, ADAMTS1, ADM, COLEC12, THBS1, CD200, ANGPT1, THBS2, SULF1, UGT2B28, CRELD2, SPINT2, PXDN, PLXNB2, XIC, SERINC5, PDGFRL, EGFL6, ZFP36L1, EHF, SEMA5A, VTCN1, IKBKE, BHLHE41, LYN,
GRAMD4, NPTN, AKR1C2, NPM3, MMP7, KIAA0930, EPHB6, LOC105375355, GALNT3, ICAM2, SFRP4, TRIM29, FPR1, ATP6V0E2, DCT, FCN1, AKAP12, TSPAN14, MAD1L1, DTX4, ERMP1, PPP3CA, MYCL, PLCB1, NADK,
MEIS1, ID4, SCD5, TNFSF4, SCN3A, ZNF264, KLF9, MAP7, RARRES1, PTPRK, LSR, HPGD, PKM, CTSK, PTK2B, SERPINE2, DAPK1, SIDT2, OCRL, KANK1, MICAL1, LASP1, IFFO1, IRF4, ABHD11,
S100A9, COMP, TCL1A, NUDT11, DGKA, ZNF652, EYA2, TGIF1, F12, FXYD3, VPS16, VPS13C, DPYSL2, FCGR2A, FASN, OSBPL8, DDX42, PFKP, LTBP2, APOC1, RAB31, MUC16, S100A12, PERP, EPYC,
PSMF1, EML3, POR, SPON2, S100A4, CLEC5A, PDIA4, SLC2A3, FGR, ST6GALNAC2, LRRC15, MMP11, CBS, DDRGK1, BCL7A, ENO2, PRAME, NQO1, PLXNC1, NANOG, PGGHG, SLC12A8, SERPINA1, SERPINF1, TPD52L1,
SLC7A7, C1QTNF3, CLDN16, CDH1, PLA2G2A, ANPEP, TDO2, LAT2, GAS1, NCF1C, TNFSF10, SLC1A1, PRKCI, LY86, ALDH1A1, SORT1, COL10A1, C3, RGS4, GAS7, CLDN3, CFI, SYT17, JAM3, ITGA5,
FZD1, SLC11A1, SEMA3C, HOXB2, PNMA2, BNC2, IL1RN, ADGRG1, JUP, TNFAIP2, CTSE, HSPA6, CCDC81, BASP1, AKR1C1, SINHCAF, LBH, REG1A, ATP10A, PRUNE2, HSPB1, HEBP2, ARHGEF40, GPNMB, CLDN4,
SLC17A3, MEIS2, SSX1, GALNT12, MX1, PSCA, RASAL1, GARS1, RNF111, TADA2A, ST18, MAGEA10, KRT8, AP5M1, MAGEA12, ABHD2, COMT, ADCY1, MN1, FOLR1, HMOX1, TSPO, AUTS2, FRAT2
